Carboplatin-6 mg/kg in Saline-Rat-Liver-1d
Rattus norvegicus, Enrichr library DrugMatrix

Set type: genes differentially expressed in rat or human cells and tissues after a compound
Resource: https://ntp.niehs.nih.gov/drugmatrix/

Up-regulated or higher (270):
Aadac, Abcb11, Acaa2, Acadm, Acadvl, Acly, Acox2, Acsl3, Acsl4, Acy1, Adamts1, Adora3, Adss2, Ahcy, Akap1, Akr1a1, Alad, Aldh3a2, Aox1, Apcs, Apoa2, Apoa5, Apoo, Asxl1, Tat,
Atp1b1, Atp5mc1, Atp6v0b, Baat, Banf1, Bkgd, Bmal1, Btg2, C1qbp, C5l1, Ca3, Capn15, Carhsp1, Ccl6, Cd14, Cdc50a, Cdkn1a, Cela1, Cept1, Chmp5, Cisd1, Cisd3, Clic2, Clpx, Clu,
Cmbl, Cops9, Copz1, Cpeb4, Crem, Cstb, Cth, Cxcl12, Cxxc5, Cyb5a, Cyp1a2, Cyp2c11, Cyp2c22, Cyp2c6, Cyp2e1, Cyp3a18, Ddc, Ddx1, Diaph1, Dus1l, Dusp11, Eif5, Ephx2, Erp29, Esd,
Ethe1, Farsb, Fasn, Fbxo9, Fcna, Fmo1, Ftcd, Fxyd2, G0s2, Gars1, Gbe1, Gc, Gchfr, Gck, Gckr, Ghdc, Glod5, Gnb1, Gnmt, Grhpr, Grpel1, Gsr, Gys2, Haao, Hadh,
Hao2, Hcfc1r1, Helz2, Hrg, HSD3B, Hspa5, Htra1, Ibsp, Icam1, Immt, Inmt, Insig2, Itih3, Itih4, Itpa, Ivd, Jun, Kgd4, Khk, Pnp, Lage3, Lamp1, Lamtor1, Ldha, Lman1,
LOC120101643, Lrp1, Lrp11, Lypla1, Macrod1, Manbal, Map2k5, Marchf6, Mat2b, Mbl1, Mdh2, Mgmt, Mgst1, Micos10, Micu2, Mmp2, Mogs, Mpc1, Mrpl15, Mrpl16, Mrpl41, Mrpl43, Mrps11, Mrps16, Mrps24,
Mrps25, Mrps33, Mrps35, Mrps5, Mtch2, Ncln, Ndufa5, Ndufb11, Ndufb8, Nfe2l2, Nipsnap3a, Nlgn2, Nme2, Notch2, Nptxr, Nrep, Pabir1, Pacc1, Pah, Pcbp1, Pdia5, Pecr, Pemt, Perp, Pfdn1,
Phb2, Pklr, Pmvk, Pnrc1, Pc, Popdc2, Ppa1, Ppp1r3c, Ppp4r3a, Prodh1, Prodh2, Psma4, Psmb10, Psmb7, Psmc4, Psmd13, Psmd2, Psmd3, Psmd4, Psmd9, Psme1, Puf60, R3hdm2, Rab38, Rarres2,
Rbbp7, Rbis, Rbp1, Rexo2, RGD1563521, Rmnd5a, Rnf114, Rnf128, Rpl39, Rpl6, Rps15, Rps20, Sar1b, Sc5d, Scn4a, Scp2, Sdf2l1, Sdhb, Selenof, Sephs2, Serf2, Serp1, Serpina10, Serpina3c, Shfl,
Shmt2, Slc34a2, Slc39a8, Sorbs2, Spcs3, Spp2, Srd5a1, Ssr2, Stac3, Stard7, Stt3b, Sult1e1, Tacr1, Tarbp2, Tars1, Tcp1, Tent2, Tfrc, Timm10, Timm13, Tmed7, Tmem176a, Tmem205, Tmem256, Tmem97,
Tmt1a, Tomm22, Tpt1, Tsku, Tst, Ttc13, Tubb4b, Txn1, Ubl3, Ugdh, UGT1A6, Upb1, Uqcc2, Usp38, Vdac3, Vegfa, Vps51, Yipf1, Zfand6, Zfx

Down-regulated or lower (330):
Stmn1, Hspa8, Cyp2a2, Rnf10, Abca8a, Ndufa3, Sdc2, Cyp7a1, Adtrp, Atp5mc3, Retsat, Ppcs, Pgap6, Ankrd46, Rps5, Dusp7, Uck1, Tnfaip1, Tram1, Vtn, Agt, Atp5f1a, Tpsb2, Oaf, Mrpl27,
Cd63, Ang, Nsdhl, Smim14, Thada, C4bpb, Csad, Sparc, Nme3, Scarb1, Mpdu1, Hsd17b10, Degs1, Cldn3, Cdo1, Rnls, Swi5, Nedd8, Fads1, Atp6v1c1, Cyp3a23-3a1, Capn6, Rab29, Fst, Ccnl1,
Gstm1, Gsta3, Crot, Eef1g, Pth2r, RGD1565157, Tmbim6, C4bpa, Pgrmc1, Peli1, Slc25a10, Comt, Snrpel1, Dstn, Akr1c3, Fabp1, Ece1, Polg2, Atp5f1c, Pianp, Clcn1, Smad5, Adh1c, Serpina3m, Alas2, Havcr1,
Paics, Azgp1, Atp7b, Apoa1, Rpl23, Pdia4, Pttg1ip, Ndufb7, Psmb2, Suclg1, Psmc1, Ilk, CES5, Adipor2, Wfdc2, Eef1b2, Dnajc3, Naxd, Slc35b4, Alb, Aspg, Uox, Fahd2a, Rps7-ps20, Gucy1b2,
Acaa1b, Acsl1, Serpina3n, Pts, Slc25a3, Ndufs6, Marveld1, Stard10, Sod1, Rpsa, Fcgrt, Sdf4, Ndfip1, Zeb1, Napa, Fbp1, Gjb1, Acox1, Ace, Ebp, Urah, Fetub, Slc6a18, Txnip, Klkb1,
Rcl1, Dpyd, Prph, Slco1a1, Vkorc1, Ces1c, Unc5a, Msmo1, Apoc1, Emc3, Nop9, RGD1565889, Tmem41a, Hsd17b2, Aqp5, Nit1, Nop10, Sult2a1, Uso1, Gdf15, Hp, Ugp2, Tln2, Tmem14c, Ak3,
Col4a1, Ltap1, Faap24, Cope, Asgr1, Fads2, Fah, Slc26a8, Gamt, Fh, Cp, Chpt1, Tm4sf4, Rack1, Pcyt1a, Acadl, Ldhal1, Slc37a4, Lcat, Amfr, Tsc22d1, Rps19, Sert1, Gsta2, Fam120a,
C9, Il1rap, Mst1, Slc10a1, Hsbp1, Acads, Apoe, Cox5a, Nit2, Arhgef28, Tmed9, Fgb, Avpr1a, Osbpl9, Gk, Eef2, Fbxw5, Maob, Araf, Cycs, Dhrs3, Rpl10, Dgat2, Nipsnap1, Ephx1,
Tmem150a, Osgin1, Lipc, Tmed2, Akr1d1, Rcbtb2, C3, Plg, Lmbrd1, Rab11a, Adhfe1, Selenow, Cebpa, Pon1, Rpl12, Me1, Rps17, Rida, Hmgcs1, Aadat, Prdx2, SULT1C1, Rnase4, Dpys, Uqcrh,
Ybx1, Pbld1, Rpl32, Cavin3, Enpp2, Fabp7, Abhd14b, Otc, Calm2, Dio1, Cpt1a, Hacl1, Ugt2b15, Pigr, Bri3, LOC498277, Zfp638, Mrfap1, Clta, Kat2b, Serpind1, Tm9sf2, Gabarap, Sptbn1, Echs1,
Dnpep, Hrk, Akr1c14, Cbr4, Lamp2, Arg1, Rrp7a, Cox7b, Kcna2, Tmem183a, Atp5mc2, Sub1, Anapc2, Atp5po, As3mt, Zc3h15-ps3, Psmb4, Tmem254, Hmgb1, Psma5, Smpdl3a, Slc19a2, Rpl35a, Herpud1, Mtarc2,
Slc27a2, Psmg1, Selenop, Cpb2, P4hb, Lyve1, Dynlt3, Psenen, Rps8, Ciao2a, Rnf130, Tollip, Glyatl2, Cfi, RGD1309362, Ube2b, Sypl1, Wbp1l, Ccdc47, Bckdhb, Xylb, Nrbp2, Ctsc, Pdia3, Use1,
Rbm8a, Abcc6, Ak2, Snw1, Etfb, Rps6, Atp13a1, Npm1, Nlrp6, Vdac2, Canx, Rps3a, Cenpi, Cyp4f6, Jtb, Snrnp25, Ndufv2, Cr1l, Eci3, Hacd2, Hand1, Atp5pb, Rnaset2, Cd302, Rpl10a,
Pxmp2, Rpl29, Aldh6a1, Pck1
